LJP006 SKBR3 3H-mitoxantrone-0.12
Homo sapiens, Enrichr library LINCS L1000 Chem Pert

Set type: genes differentially expressed after treatment with a drug or compound
Resource: https://clue.io/

Up-regulated or higher (54):
ADH1B AOX1 BTG1 CCL2 CD24 CITED2 CLU CPA3 CXCL14 CXCL8 DCN DLK1 DNAJA1 DNAJB9 EDEM1 F2RL1 FABP5 GPER1 HMGA2 IER3 JAG1 JUN MAN1A1 MAOA MMP9
MPO MT1E MT1H MT1HL1 MT1X MT2A MYB NAT1 NFKBIA PDZK1 PRDX3 RAMP1 RELB RHOB RHOV RUBCNL SCGB1D2 SEMA6A SLC38A2 SLC39A8 TFPI2 TFRC TGFA TNFAIP3 TSPYL5
WASHC4 WFDC2 ZFP36 ZIC1

Down-regulated or lower (35):
- SMYD3 (SET and MYND domain containing 3)
- GNAQ (G protein subunit alpha q)
- KIF20A (kinesin family member 20A)
- ASRGL1 (asparaginase and isoaspartyl peptidase 1)
- UCHL1 (ubiquitin C-terminal hydrolase L1)
- SATB1 (SATB homeobox 1)
- CEACAM6 (CEA cell adhesion molecule 6)
- FGB (fibrinogen beta chain)
- S100P (S100 calcium binding protein P)
- RHOBTB3 (Rho related BTB domain containing 3)
- CBR3 (carbonyl reductase 3)
- TFF1 (trefoil factor 1)
- KDM5D (lysine demethylase 5D)
- FGG (fibrinogen gamma chain)
- PRKCH (protein kinase C eta)
- MMP7 (matrix metallopeptidase 7)
- SULT1C2 (sulfotransferase family 1C member 2)
- MPPED2 (metallophosphoesterase domain containing 2)
- CCNF (cyclin F)
- SLC6A14 (solute carrier family 6 member 14)
- IGFBP5 (insulin like growth factor binding protein 5)
- IFRD2 (interferon related developmental regulator 2)
- CES1 (carboxylesterase 1)
- MACROH2A1 (macroH2A.1 histone)
- DUOX2 (dual oxidase 2)
- ABL1 (ABL proto-oncogene 1, non-receptor tyrosine kinase)
- PLK1 (polo like kinase 1)
- AURKA (aurora kinase A)
- CD93 (CD93 molecule)
- CDKN2C (cyclin dependent kinase inhibitor 2C)
- EPCAM (epithelial cell adhesion molecule)
- KRT18 (keratin 18)
- PECAM1 (platelet and endothelial cell adhesion molecule 1)
- AGR2 (anterior gradient 2, protein disulphide isomerase family member)
- RNH1 (ribonuclease/angiogenin inhibitor 1)
